Organism: Homo sapiens
Source: Harmonizome dataset LINCS L1000 CMAP Chemical Perturbation Consensus Signatures
Set type: small molecule perturbation
Association: gene-small molecule associations by differential expression of gene following small molecule perturbation
Measurement: gene expression by L1000 assay

Increased expression (4):
- GNG11 (G protein subunit gamma 11)
- ENPEP (glutamyl aminopeptidase)
- KLRB1 (killer cell lectin like receptor B1)
- SAMSN1 (SAM domain, SH3 domain and nuclear localization signals 1)

Decreased expression (16):
NFATC3, NKX2-1, MARCO, ZNF646, RBM4, PAK1, APBB2, CYP11B2, CD1A, FERMT1, ELAVL3, GP1BB, RAB25, TNFSF12, BSPRY, FKBP6

Gene list: BRD-K24124456
